Organism: Mus musculus (genes given as human orthologs)
Source: Harmonizome dataset RummaGEO Gene Perturbation Signatures
Set type: gene perturbation
Association: gene-gene perturbation associations by differential expression of genes across RNA-seq samples from NCBI GEO
Measurement: gene expression by RNA-seq

Increased expression (1033):
AARS1, ABCB1, ABCC4, ABCG1, ABHD15, ABLIM1, ACTC1, ACTG1, ACTR2, ACTR3, ADARB1, ADCY8, ADGRL1, ADRA1D, ADRB3, AEBP2, AFDN, AFG2A, AHCYL2, AHDC1, AHRR, AJUBA, ALDH1A3, ALG5, ALS2,
AMMECR1, ANGPTL2, ANK1, ANKH, ANKRD13B, ANKRD40, ANP32B, ANP32E, ANXA1, APCDD1, APMAP, APOE, ARF3, ARHGAP10, ARHGAP11A, ARHGEF26, ARHGEF37, ARID4A, ARIH2, ARL10, ARL5A, ARL6IP6, ARL8A, ARPC5, ASAP1,
ASS1, ATAD2, ATE1, ATF6, ATOH8, ATP13A3, ATP2A2, ATP2C1, ATP5IF1, ATP5PD, ATP6V0C, ATP6V1B2, ATP6V1H, ATXN1L, ATXN7L3, ATXN7L3B, AVPR1A, B3GNT2, B4GALT5, B4GALT7, BAHD1, BCAR1, BCCIP, BCL11B, BCL2,
BCL6B, BCL7A, BCL7B, BCOR, BEAN1, BICD2, BLOC1S1, BLTP3A, BLVRB, BRCA1, BRD1, BRD3, BTBD10, C11orf58, C11orf97, C1orf35, C1QB, C1QC, C1QTNF3, C4orf46, C6orf47, CA6, CA9, CAB39, CACFD1,
CACUL1, CADM3, CALM1, CALM2, CALM3, CALU, CAMK1D, CANX, CASP7, CAV1, CBFB, CBR3, CBX1, CBX4, CBX5, CCDC34, CCDC85C, CCN4, CCNA2, CCND1, CCNE1, CCNE2, CD151, CD244, CD63,
CDC25A, CDC42BPA, CDC42SE2, CDCA7, CDH2, CDH5, CDH6, CDK2, CDK5R1, CDK8, CDKN1A, CDS1, CDS2, CDSN, CDT1, CEBPA, CEMIP2, CENPF, CENPL, CEP126, CEP152, CEP68, CEP76, CEP83, CEP85,
CERT1, CETN3, CFAP100, CFAP298, CGAS, CHAF1B, CHD1, CHLSN, CHMP2A, CHRNA1, CHST11, CHSY1, CHSY3, CIAO2A, CINP, CISD1, CLDN12, CLDND2, CLPTM1, CLSTN1, CLTA, CMKLR1, CNIH4, CNPPD1, COBLL1,
COL15A1, COL18A1, COL5A1, COL5A2, COL5A3, COL6A1, COL6A2, COL6A3, COLGALT1, COPRS, COX6A1, COX6A2, CPE, CPNE1, CPNE2, CREG1, CRIM1, CRISPLD2, CSF1, CSPG4, CSRNP2, CSTB, CTBP1, CTBP2, CTDSP1,
CTDSPL, CTNNBIP1, CTXND1, CUTA, CWC15, CXXC5, CYB5A, CYB5R1, CYCS, CYGB, CYP26C1, CYTH3, DACH2, DCLRE1B, DDI2, DDIT3, DDOST, DDR1, DDX46, DENR, DHFR, DHH, DHRS3, DHX33, DHX9,
DIO3, DLX2, DMD, DNAJA3, DNAJB11, DNAJB12, DNAJB6, DNAJC19, DNAJC5, DNAJC8, DNAL4, DOCK5, DOK4, DOK5, DOLK, DPH5, DRAP1, DTYMK, DUSP9, DYNC2I1, DYNLL2, E2F1, E2F2, E2F3, E2F8,
ECE1, EDN1, EFNB1, EFNB2, EI24, EIF1AD, EIF2B2, EIF2B3, EIF3I, EIF3J, EIF4A3, EIF4H, ELOVL1, ELOVL3, ELOVL4, EMC1, EMC4, EMC7, EML1, EMP2, ENC1, ENKD1, ENO2, EPB41L1, EPB41L2,
EPHA2, EPHB4, ERLIN2, ESD, ESYT2, ETF1, EXO1, EXOSC1, EXT1, EZH2, F2R, FABP3, FABP4, FAM120A, FAM20C, FAM91A1, FAT1, FAU, FBL, FBXO32, FBXO45, FBXO46, FBXO5, FEN1, FERMT2,
FEZ2, FGF2, FGF5, FGF8, FGFR1, FGFR2, FGFR3, FHDC1, FIGNL1, FKBP10, FKBP11, FLCN, FMN1, FMN2, FMNL3, FMOD, FOXD3, FOXF2, FRRS1, FSTL3, FXR1, GABARAPL1, GABRQ, GADD45B, GADD45G,
GALC, GALNT10, GALNT2, GALNT7, GAR1, GAREM2, GARRE1, GAS2L3, GCAT, GCLC, GCLM, GDF15, GFM1, GJD3, GLA, GLDN, GNB1, GNB4, GNG12, GNL2, GNL3, GNPTG, GOLIM4, GON7, GP9,
GPAA1, GPBAR1, GPC1, GPER1, GPN1, GPR161, GREM2, GRIN2C, GRIN3A, GRPEL2, GSPT1, GSS, GTF2IRD1, GTPBP10, GUCY1B1, GXYLT1, H1-1, H1-5, H2AX, H2AZ2, HABP4, HAND2, HAT1, HAUS7, HAUS8,
HELLS, HEMK2, HEY1, HEY2, HEYL, HIF1AN, HIVEP3, HMGB1, HMGN2, HNRNPU, HOXC10, HOXC11, HOXC13, HOXD13, HS2ST1, HS6ST1, HS6ST2, HSD17B12, HSDL1, HSPA9, HYOU1, ID1, ID3, ID4, IFITM10,
IFRD1, IFT27, IFT57, IGF1R, IGF2BP3, IGSF8, IKBKG, IL11, IL1RAP, IMP4, ING1, ING2, INHBA, INSYN1, INTS5, IPO7, IPO9, IRF2BP1, IRS2, ITGA5, ITGA6, ITGA9, ITGAV, ITGB3, ITPK1,
ITPRIPL2, ITSN1, JADE1, JAG1, JAM2, JOSD1, JPH1, KBTBD2, KCMF1, KCNK12, KCTD10, KCTD12, KCTD20, KDM2B, KDSR, KIAA0930, KIAA1671, KIF11, KIF18B, KIF20B, KIF26B, KIF2C, KIF3B, KIRREL1, KLF10,
KLF13, KLHDC2, KLHL21, KLHL26, KLK8, KMT5A, KREMEN1, LAMA1, LAMA2, LAMTOR1, LAMTOR3, LAMTOR5, LARGE1, LARP1, LATS2, LDLRAD3, LEF1, LEMD3, LETM1, LETMD1, LFNG, LGR4, LIN7C, LINGO1, LINGO3,
LIPT2, LMAN1, LMLN, LPCAT1, LPCAT3, LRATD2, LRFN4, LRP3, LRR1, LRRC4C, LSM11, LSM8, LTBP3, LY6D, LY9, LYAR, M6PR, MAMLD1, MANEAL, MAP3K3, MAPK14, MAPK6, MAPKAPK2, MAPRE1, MARCKSL1,
MCM2, MCM3, MCM6, MCUR1, MDFI, MDGA1, MEAF6, MECR, MED8, MED9, MEGF10, METTL1, MEX3A, MEX3D, MFAP5, MFHAS1, MFSD11, MGAT3, MGAT4B, MGLL, MIA2, MIMS2, MIS12, MISP3, MLLT6,
MMD, MMP14, MMP17, MMS22L, MN1, MPZL1, MRPL18, MRPL33, MRPL50, MRPL52, MRTO4, MS4A7, MSL1, MSRB3, MTA1, MTBP, MTPN, MTSS2, MUSTN1, MXD3, MXRA7, MYL10, MYLIP, MYLK2, MYO10,
MYOM1, NAA30, NAA40, NAA50, NACC2, NAF1, NAGS, NANOS1, NAP1L1, NASP, NAT14, NATD1, NAV2, NBL1, NCAPG2, NCAPH, NCLN, NCOA5, NCS1, NDC1, NDFIP2, NDST1, NDUFA5, NDUFB4, NDUFB6,
NDUFB7, NECTIN3, NEFM, NEK7, NELFE, NEMP1, NFKBIA, NFYA, NGF, NGFR, NKAIN1, NLK, NMNAT2, NMT2, NOC2L, NOG, NOL4L, NOL7, NOL8, NOP58, NOTCH1, NPM3, NPTX1, NPTX2, NR1D1,
NR1H4, NR2F2, NRP1, NRP2, NTN1, NUAK1, NUCB2, NUDCD3, NUFIP2, NUP133, NUP188, NXPH3, OLFM1, OLFM2, OLFML2A, OPTN, OSGIN1, OSGIN2, OTUD4, OXR1, P2RX3, P2RY2, P3H1, P4HB, PACSIN2,
PAK4, PALD1, PAPPA, PAQR4, PAQR8, PARVB, PAWR, PBK, PCBD2, PCDH1, PCMT1, PDE2A, PDF, PDGFC, PDGFRB, PDIA5, PDLIM4, PDP2, PECR, PEDS1, PEG10, PEX19, PFDN1, PFN2, PGF,
PGRMC1, PHF1, PHF12, PHOSPHO1, PHYHIPL, PIAS2, PIEZO2, PIGL, PINX1, PIP4K2B, PIP4K2C, PIP5K1A, PITHD1, PITPNA, PKP1, PKP4, PLA2G6, PLEKHA3, PLEKHG3, PLEKHH3, PLP2, PLXDC1, PLXNA1, PLXND1, PMAIP1,
PMEPA1, PODXL, POLD2, POLD3, POLE4, POLR1A, PON2, POP1, POP4, PPARG, PPFIBP1, PPFIBP2, PPIC, PPM1B, PPM1H, PPM1L, PPP1R13L, PPP1R1B, PPP1R37, PPP1R8, PPP2R2D, PPP4R3A, PPT2, PQBP1, PRKACB,
PRKAR1A, PRKAR2B, PRMT2IP, PRNP, PROSER2, PRPF4, PRR11, PRR9, PRRX2, PRSS23, PSD, PSMA6, PSMB2, PSMC1, PSMD1, PSMD12, PSMD13, PSMD3, PSME3, PSPC1, PTCH1, PTGES3, PTK7, PTPN21, PTPRM,
PTPRU, PTPRZ1, PURB, PWWP2B, PXDN, QSOX2, QTRT2, RAB2A, RAB31, RAB40C, RAB7A, RABAC1, RABL6, RAD54L2, RAMP1, RARA, RASA1, RBBP4, RBBP7, RBM15, RBM15B, RBM3, RBMX2, RBPMS2, REEP2,
RELL1, RFC5, RFXAP, RGS4, RHOA, RIPK2, RIPOR2, RND1, RNF114, RNF149, RNF168, RNF44, RNF7, RNPS1, RPF1, RPF2, RPL13, RPL27, RPL28, RPN1, RPP21, RPS19, RPS27A, RRP15, RTF1,
RTL5, RXRB, SACK1D, SAP18, SARAF, SARNP, SATB2, SCG5, SCGB1C1, SCN1B, SDAD1, SDHB, SEC11A, SELENOK, SEMA7A, SEPHS2, SEPTIN10, SERPINF1, SET, SF3A1, SF3A3, SF3B3, SGCB, SGO2, SH2B2,
SH3BP5, SH3BP5L, SHANK2, SHCBP1, SHMT1, SINHCAF, SKIL, SLC18A1, SLC19A1, SLC20A1, SLC25A30, SLC25A44, SLC29A1, SLC29A2, SLC35A3, SLC35C1, SLC35D1, SLC39A11, SLC39A3, SLC39A4, SLC39A6, SLC3A2, SLC61A1, SLC6A17, SLC6A6,
SLCO2A1, SLF2, SLIRP, SMAD3, SMAD6, SMAD9, SMARCA5, SMARCC1, SMARCD1, SMARCE1, SMOX, SMTN, SMURF1, SMURF2, SMYD4, SNAI1, SNAPC2, SNIP1, SNN, SNRPA1, SNRPD3, SNRPE, SNTA1, SNX15, SNX2,
SNX25, SNX33, SNX8, SOAT1, SOX10, SOX12, SOX2, SP7, SPARC, SPATA32, SPC25, SPHK1, SPINT1, SPNS1, SPSB1, SRP14, SRP9, SRPRB, SRSF7, SRSF9, SRXN1, SSR1, SSX2IP, ST3GAL5, ST6GALNAC4,
ST8SIA5, STK24, STX6, STXBP1, SUDS3, SUN1, SUN2, SV2C, SYNCRIP, SYNJ2, SYNPO2, SYS1, SZRD1, TADA2B, TAF13, TAF15, TAMM41, TARBP1, TBC1D1, TBCA, TBX3, TBX4, TCERG1, TCF19, TCF7,
TEDC1, TELO2, TENT4A, TENT4B, TET3, TFAP4, TGFB1, TGFB2, TGFB3, TGIF2, THAP12, THAP2, THYN1, TIMM10, TIMM22, TIPIN, TLCD3A, TM4SF19, TM9SF3, TMA16, TMC7, TMED10, TMED5, TMEFF1, TMEM109,
TMEM119, TMEM123, TMEM126A, TMEM132E, TMEM179, TMEM201, TMEM231, TMEM234, TMEM256, TMEM38B, TMEM43, TMEM47, TMEM50A, TMEM95, TMPO, TNFRSF1B, TNNT2, TNRC18, TNRC6A, TNS3, TOB2, TOLLIP, TOM1, TOMM20, TP53RK,
TPPP, TRIAP1, TRIB2, TRIM47, TRIOBP, TRNP1, TSC22D3, TSLIG3B, TSPAN14, TSPAN18, TTC39B, TTC9, TTK, TUBA1B, TWNK, TXNIP, TXNL1, UAP1L1, UBE2K, UBE2Z, UBE3B, UBE3C, UBTF, UCHL1, UGCG,
UNC5B, UNG, URGCP, USP1, USP10, USP48, UXS1, UXT, VAC14, VAMP5, VASH2, VASN, VAX2, VEGFA, VGLL4, VIPR1, VPS29, VPS4B, VRK1, WARS1, WDCP, WDR33, WDR76, WEE1, WHR1,
WIF1, WNT11, WNT4, WNT5A, WWC2, XRCC2, YAP1, YARS1, YWHAE, YWHAZ, YY1, ZBED4, ZBTB16, ZBTB34, ZBTB39, ZC3H10, ZC3H13, ZC3H4, ZCCHC14, ZCCHC2, ZCRB1, ZDHHC18, ZEB2, ZFAND2A, ZFP90,
ZFTA, ZNF251, ZNF346, ZNF362, ZNF664, ZNF697, ZNRF3, ZWINT

Decreased expression (901):
ABAT, ABCA2, ABCA7, ABCC9, ABCD1, ABI3BP, ABRAXAS2, ACADL, ACADSB, ACKR3, ACOX3, ADAM23, ADAMTS1, ADAMTS10, ADAMTS5, ADAMTS7, ADAMTS9, ADAMTSL4, ADI1, ADNP2, AFAP1, AGL, AGPS, AGT, AGTRAP,
AHSG, AKAP9, AKT2, ALDH18A1, ALDH1L2, ALDH6A1, ALDH9A1, ALG2, AMIGO3, AMN1, ANGPT2, ANGPTL8, ANK3, ANKRD16, ANKRD33, ANKS1A, ANO10, ANO6, AOPEP, AOX1, AP1B1, AP3M1, AP3S1, AP5B1, AP5Z1,
APAF1, ARAF, ARAP1, ARFGAP3, ARHGAP17, ARHGAP29, ARHGEF28, ARID5A, ARIH1, ARK2C, ARL6IP1, ARMC10, ARMCX1, ARMCX2, ARMCX3, ARSI, ASAH1, ASCC3, ASIP, ASPH, ATAT1, ATF3, ATG12, ATG2A, ATL2,
ATP11A, ATP13A2, ATP6V0E2, ATXN10, ATXN7, B3GALNT2, B3GLCT, B4GALNT4, BABAM2, BARX1, BAZ2A, BBIP1, BBS2, BBX, BCL3, BEND3, BHLHE22, BHLHE40, BIRC7, BIVM, BLTP1, BMAL2, BNC2, BNIP2, BNIP3,
BRIP1, BTBD7, BTRC, C11orf71, C1GALT1, C1QTNF6, C22orf39, C4orf36, C6orf89, C8orf58, CA5B, CAND2, CAPN5, CARD10, CARMIL3, CASP6, CASS4, CAVIN2, CBR4, CCDC136, CCDC159, CCDC186, CCNG1, CCNG2, CCNL1,
CCNL2, CCR9, CD248, CD38, CD7, CD99L2, CDC14B, CDC40, CDC42EP2, CDKN1B, CDO1, CEBPD, CEBPG, CEP170, CHD6, CHL1, CHRD, CHST15, CHUK, CIMAP1C, CIPC, CISH, CKAP5, CLASRP, CLCN5,
CLEC9A, CMTM6, CNOT11, CNRIP1, CNTNAP1, COA5, COG1, COG2, COG4, COG5, COG6, COL12A1, COL13A1, COL27A1, COPA, COPB1, COPS3, CP, CPA3, CPEB3, CPPED1, CPQ, CPT1A, CPT1C, CPT2,
CPXM1, CPXM2, CRABP2, CREBL2, CREM, CROT, CRYAB, CTC1, CTHRC1, CTPS2, CTR9, CTSC, CUL1, CUL7, CUL9, CXCL12, CYB561, CYFIP1, CYP27A1, DALRD3, DAPK1, DAW1, DAZAP2, DCAF8, DCXR,
DDHD2, DDX17, DDX47, DDX52, DENND6B, DGKA, DGUOK, DHRS9, DHX57, DIO2, DMTF1, DNAH3, DNAI7, DNM1, DNM3, DOCK11, DOCK6, DPY19L3, DSE, DTX3, EBF4, ECH1, ECHDC1, EDC4, EDEM1,
EDNRB, EFCAB12, EFEMP1, EGR1, EIF2AK1, EIF4B, EIF4ENIF1, ELF4, ELL2, ELOVL5, ELOVL6, EPHA7, EPRS1, EPS8, ERLIN1, EXOC3L1, EXOC4, FAM114A1, FAM114A2, FAM135B, FAM13C, FAM168A, FAM171B, FAM193B, FARP1,
FASTK, FBLN1, FBN2, FBXL12, FBXL5, FBXO11, FBXO4, FBXW5, FEM1B, FER, FHIP2A, FLRT2, FOCAD, FOXN2, FOXRED1, FRY, FUZ, FYCO1, FYRD1, FZD6, GABBR1, GAL3ST4, GANC, GCKR, GDA,
GDF10, GDI1, GDI2, GFPT1, GGCX, GGH, GGTA1, GLB1, GLI2, GLI3, GLS, GMEB2, GNGT1, GOLT1B, GOSR2, GPHA2, GPM6B, GPR180, GPRASP3, GPT2, GPX3, GRB10, GRIK5, GRSF1, GSTT1,
GSTZ1, GTF2E1, GTF3C1, GTF3C3, GUF1, GXYLT2, GYG1, GZF1, HBS1L, HCFC1R1, HDAC10, HDAC6, HDLBP, HEATR5B, HECTD1, HEG1, HELZ, HELZ2, HEXD, HFE, HIF1A, HIRA, HLTF, HNRNPH1, HNRNPH3,
HOOK2, HOXC6, HPS3, HPS4, HSD3B7, HSPA12A, HSPA12B, HTRA1, ICAM1, IDE, IDH1, IDUA, IFNAR1, IGDCC4, IGF2R, IGSF10, IGSF6, IKBKE, IKZF4, IL11RA, IL13RA1, IL1R1, IL1R2, IL1RN, IL33,
IL6ST, INPP1, INSIG2, INSL3, INTS10, INTS3, INTS4, INVS, IPO8, IQSEC1, IQSEC2, IRAK3, IREB2, ISCA1, ISCA2, ISYNA1, ITCH, ITGA1, ITGA4, ITPR3, ITPRID2, IVD, IYD, IZUMO4, JADE3,
JAK3, KANK1, KAT2B, KAT5, KCNC3, KCNE4, KCNJ15, KCNJ2, KCNN1, KDELR3, KDM4B, KDM5C, KIAA0232, KIAA1217, KIF19, KIF5B, KLHDC8B, KLHL14, KLHL9, KRABD3, LAMA4, LCLAT1, LDAH, LDHB, LENG8,
LGALS9, LGI2, LHFPL2, LIG3, LMAN2, LMO2, LONP2, LRRC17, LRRC18, LRRC8C, LRSAM1, LSP1, LVRN, LXN, MACF1, MAGED1, MAGI3, MAOB, MAP3K20, MAP3K7, MAP4, MAP4K5, MAPK8IP3, MARCHF2, MASP1,
MAU2, MBTPS1, MCCC1, MCCC2, MDM2, MDM4, MED12, MED13L, MEDAG, MEOX2, METTL17, METTL21A, METTL27, MFSD6, MFSD8, MGST1, MICU2, MICU3, MINDY2, MKNK1, MMP23B, MMS19, MON2, MOV10, MPG,
MPP1, MPPE1, MRGPRF, MSL3, MSTN, MTMR9, MVB12B, MYCBP2, MYD88, MYH2, MYL2, MYO1B, MYSM1, NAB1, NAPG, NARF, NBAS, NBR1, NCK2, NCKAP1, NCOA3, NCOA4, NCOA7, NDOR1, NDUFA6,
NEDD4, NEIL1, NEK6, NFIL3, NFKBIZ, NFRKB, NGLY1, NHSL1, NISCH, NKAIN4, NKTR, NLGN2, NLRX1, NNMT, NPAS2, NPEPPS, NPRL3, NPY4R, NR2F1, NR4A3, NRAS, NRBP2, NUB1, NUDT13, NUPR2,
NXN, OCIAD2, OGFOD1, OGT, OLFML2B, OMA1, OPLAH, OR4E2, OSMR, OXSR1, PAK1, PAK2, PAK3, PAK6, PALLD, PALS1, PAN2, PARN, PARP3, PATJ, PC, PCED1A, PDCD6IP, PDE10A, PDE1A,
PDE1C, PDE4B, PDE6A, PDGFD, PDGFRA, PDK1, PDPK1, PDPN, PDXDC1, PDXK, PDZD2, PDZRN4, PEX12, PEX6, PGGHG, PHF20, PHF6, PHKA1, PIAS3, PIGQ, PKD2, PKHD1L1, PKIA, PKNOX2, PLA2G4A,
PLA2R1, PLAC8, PLAT, PLBD2, PLCB4, PLD2, PLEKHA1, PLEKHA2, PLEKHA6, PLEKHG1, PLEKHH2, PLOD2, PLSCR2, PLXNA3, PMP22, PNPLA2, PNPLA6, PNRC1, PNRC2, PODN, POGLUT3, POLM, POLN, POU6F1, PPIP5K1,
PPP1R21, PPP2R1B, PPP4R1, PPP6R2, PRAF2, PRICKLE1, PRKAR1B, PRKD1, PROS1, PRRC1, PRRG4, PRSS53, PSD3, PSME1, PTCH2, PTGFR, PTGR3, PTPN13, PTPRS, PTS, PXK, PYCR1, PYGL, RAB1A, RAB30,
RAB36, RAB3D, RAB3IL1, RAB5A, RAB9A, RABL3, RAC3, RAD17, RALGAPA2, RALGPS1, RANBP2, RARRES1, RBL2, RBM18, RBM7, RBMS1, RBP1, RBPJ, RCAN2, RCBTB2, REN, RERE, RFC2, RFPL4B, RFT1,
RFX3, RGMA, RGS2, RGS7BP, RINT1, RIOK3, RIPOR3, RLIM, RMC1, RNASE4, RNF24, RNF43, RNMT, RPAP2, RPE, RPL17, RPL22L1, RPL5, RPS6KB1, RRAGA, RSBN1, RSPO2, RSRC1, SAMD5, SAR1A,
SAT2, SATB1, SBNO2, SCARB2, SCCPDH, SCFD1, SCN2A, SCN4B, SCN7A, SCP2, SCPEP1, SCUBE2, SCX, SDHAF3, SDK1, SEC14L1, SEC16A, SEC16B, SEC24D, SEC31A, SELENON, SELENOO, SEMA3F, SERP1, SERPING1,
SESN3, SFRP1, SGSM2, SH2D2A, SH3BGRL2, SH3D19, SH3PXD2B, SHARPIN, SHISA5, SHOX2, SHROOM2, SIM1, SKAP2, SKIC3, SKOR1, SLC12A5, SLC1A2, SLC22A17, SLC25A42, SLC26A1, SLC26A2, SLC27A3, SLC30A4, SLC36A4, SLC37A3,
SLC4A3, SLC5A7, SLC67A2, SLC9A8, SLK, SMARCC2, SMC5, SMG7, SMIM7, SMPD1, SNAP29, SNAP47, SNAPC1, SNED1, SNRK, SNTB2, SNX10, SNX5, SOCS3, SOCS6, SON, SORBS2, SORCS2, SORL1, SORT1,
SPACA6, SPATA45, SPECC1L, SPG11, SPIDR, SPON2, SPRED1, SPRTN, SPRY2, SPTBN1, SPTY2D1, SRP72, SRPX, SRSF6, SSC5D, STAMBPL1, STARD6, STARD7, STARD9, STAT3, STING1, STK17B, STN1, STX16, STX5,
STXBP2, STXBP5, SUGP2, SULF1, SUMF1, SUOX, SVEP1, SYNPO, SYNRG, SYT11, SYT13, SYTL4, SZT2, TAF1D, TAF9B, TANK, TAPBP, TAPT1, TATDN1, TATDN3, TBC1D2B, TBC1D9B, TBCE, TBX15, TCAF1,
TCIM, TCTA, TDRD12, TDRD7, TEAD1, TECPR1, TEP1, TFG, TGFBI, TGFBR3, TGFBR3L, TGM4, THBS3, THOC2, THSD4, TICAM1, TIPRL, TLE2, TLE6, TM9SF1, TMEM106A, TMEM106C, TMEM127, TMEM156, TMEM175,
TMEM176A, TMEM254, TMEM260, TMEM94, TMTC1, TMUB1, TNFRSF1A, TNFSF15, TNPO3, TNS2, TOM1L2, TOP3B, TOX3, TPRG1L, TRAPPC12, TRERF1, TRIB3, TRIM25, TRIM46, TRIO, TRIP12, TRMT2B, TRO, TRPC3, TSC2,
TSHZ1, TSPAN11, TSPYL4, TTC21B, TTC27, TTC3, TTC5, TTPAL, TTYH3, TUBGCP4, TUT7, TWF1, UBA5, UBA7, UBAP2L, UBE2B, UBE2H, UBE2L6, UBE2Q2, UBE4A, UBFD1, UBP1, UHMK1, UMAD1, UNC5C,
UNK, UROS, USO1, USP14, USP40, USP45, USPL1, UVSSA, VAMP2, VDR, VIP, VPS13A, VPS35L, VPS39, VSNL1, VSTM4, VWA1, WAS, WASF1, WDFY2, WDPCP, WDR35, WDR37, WDR6, WDR89,
WNK4, WNT10A, WNT16, WSB1, XRCC5, YWHAB, ZBTB24, ZC3H7A, ZCCHC24, ZEB1, ZER1, ZFAND1, ZFP36L2, ZFP57, ZFPL1, ZFR2, ZKSCAN1, ZMYM3, ZNF106, ZNF182, ZNF22, ZNF384, ZNF462, ZNF512B, ZNF583,
ZNF618

Gene set: GSE179880_10_v_13_e2f4_mouse
e2f4 nt mrna strain c57bl/6 / skin fibroblast knockdown control vs tead1 sh4 mrna strain c57bl/6 / skin fibroblast knockdown shrna (RummaGEO, )
Study: GSE179880
Link: https://rummageo.com/term-search?q=GSE179880
